FLI1 (DataSet_01_14)
Homo sapiens, KnockTF

Method: differential expression after knockdown or knockout of a transcription factor or cofactor; direction is not given

Most changed genes, in the source's order (500):
DKK1, TAGLN, RGS5, HSD17B2, RFTN1, RND3, FOS, CXCR4, TGFBI, HEY1, LMCD1, COL3A1, TBX5, CRYAB, FBN1, FILIP1L, SERPINE2, RHOH, IGFBP3, NMU, KMO, RAB31, FRZB, HTRA1, EFNB2,
MGP, SERPINE1, ADAMTS1, KRT18, CDH3, SLC30A1, SOX1, MACROD1, SPARCL1, CLEC11A, TPM1, CSRP2, KCTD12, ENDOG, SNAI2, MCUB, SPARC, ACTG2, SPRY1, FABP4, LIMCH1, RGS2, FCGRT, PPP1R1A, FBLN5,
SERPINF1, CAMK2N1, PBXIP1, GREM1, COL5A1, HSD17B8, COL4A1, IL7R, ISYNA1, IMPA2, IFITM1, FHL2, SLC37A4, GCHFR, PTX3, TRPS1, BAMBI, SOX11, STEAP1, NR0B1, EXO1, GPNMB, PLK2, RIT1, SYT11,
PRKCB, GLB1L2, TRIB2, TNFRSF12A, COL5A2, CCN2, SAG, PPIC, SLIT2, MYLK, PRSS23, TROAP, ATAD2, GSR, BCL11B, CDT1, SLC29A1, MCM4, COL11A1, BACH2, DRAM1, ATP1B1, PNP, EXOSC5, TUFT1,
SOX4, RGS4, MME, COTL1, TRPM4, SCD, DENND2B, GPC4, CDCA3, CAPRIN2, MT1X, GALNT12, HOXD13, RNASEH2A, NT5E, CLU, CDC42EP3, CYRIA, NUAK1, ADRA2A, RAC3, PENK, QPRT, HJURP, LDB2,
KIFC1, GSTM2, AMIGO2, CTSK, DNAJB6, PARM1, TNFAIP6, MT2A, ATF3, PMP22, CCK, POLE2, RAMP1, RET, ADM, FUZ, GRK5, ASGR1, PLPPR3, CBR3, ARRB2, DDAH2, ISLR, GSTM1, FMOD,
GYG2, PRIM1, NCAPG2, CDKN1A, PBK, FAM114A1, KIF22, SYT1, MAMLD1, HOXB13, SLC27A5, RCAN1, HMMR, MFAP4, KNTC1, GFRA2, GLI3, KLF3, CRABP2, LRRC17, WFS1, HMGA2, GAS1, LOC728392, BLM,
DNAJC12, GNG12, PEA15, GSTM4, CENPM, H2BC12, CRIP1, CAP2, RAI14, MLLT11, FOXC1, AUTS2, CALCB, TSPAN4, PLP2, FHL1, PKMYT1, EPB41, SLC29A2, CHSY1, FJX1, RAMP2, SCG2, TUBA4A, CDR2L,
GJA1, OIP5, P3H1, POU4F1, COL4A2, CDKN3, PCBP4, OSGEPL1, SH2B3, SASH1, PNMA8A, MICA, LHFPL6, DUT, CCNF, MRPS16, DEPDC1, TSPYL4, NXN, GLIPR1, ERCC2, MKI67, SV2B, TRAM2, POSTN,
MCM10, MAPK14, SLC43A3, F2R, CAVIN1, AURKB, RNF141, DKK2, NRN1, ARHGAP4, ALG3, PLAU, CHAF1B, INA, S100A10, PXN, NEMP1, EFNB1, GALNT1, MSX2, HMBOX1, PRRC1, PALLD, GBE1, NEU1,
C1R, ZYX, TCF7L2, RIN2, STXBP2, FNBP1L, PROX1, ZNF432, H2AC6, H1-0, PLSCR4, TRAK2, CAVIN2, SPHK1, CNN2, ENAH, EN2, FSTL1, MCM2, XPO7, NSD2, RPS6KA2, LAMC1, HIVEP1, MOXD1,
HMBS, GEMIN4, FH, LMBR1L, DTL, MMP2, SMURF2, FZD7, PRND, JUP, POU3F2, NRBP1, TECR, ASF1B, TLE2, DSP, MID1, TFDP1, DUSP6, THOC6, SPRY2, PNKP, TMPO, THBS1, TIGAR,
RPP25, SULT1A1, MYBBP1A, SUCLG2, NEDD9, LOX, FZD1, HELZ, MAPT, DCHS1, RCC1, RASL11B, SH3BP4, BACH1, BACE2, ESPL1, DHPS, MARCKS, ANTXR1, GABPA, ARID5B, MED13, SIX1, ADRA1D, ANXA1,
NUDT21, FBXO5, PLOD2, ETS2, MYOM1, CDC25B, RUVBL1, MCM5, CPB2, NFIL3, GRP, CHPF2, OPLAH, CEACAM21, MRPL4, BBOX1, S100A6, CHAF1A, DDAH1, SERTAD2, PCSK2, LPP, MCAT, ADGRB2, INAVA,
PTPRG, PKD2, FZD6, BST2, LYPD1, STK38L, TOR1AIP2, TGFB1, CRMP1, ARHGDIB, ZIC1, BSDC1, MYOM2, ICAM2, ASRGL1, SLC1A4, MEST, LIMA1, MTMR12, PTPN14, WSB2, PPP1R3C, BIRC5, RECQL4, FERMT2,
CDC20, FYN, ADAM19, NUPR1, RHOBTB1, NCKAP1L, TULP4, ERLIN1, MCM6, CLIP3, POLD1, ADAM15, ABHD6, CAMK1G, INCENP, SESN1, TJP1, BAZ2B, CSRNP2, DOLK, DGAT1, EPHA2, LTBP1, PLAT, MCM3,
DARS2, RRAS2, SLC38A1, CHEK2, DEF8, MTR, SYNE2, COL1A1, UCP2, NLGN4X, S100A11, QTRT1, TMEM132A, LAMB2, ITGB3BP, ORC1, FOXO3, MID1IP1, CDC37L1, SIGMAR1, TJP2, HADH, CDC45, TPX2, DCXR,
SMTN, NDST4, GNA13, MYOF, IFRD2, CDK1, ALDOC, LRRC61, RFC3, HSPA6, BAX, ZFTA, NAIP, GJC1, SMAD7, CENPB, DNMBP, PRR5L, ERMP1, PDP1, CREB3L2, SUSD5, PSRC1, PECR, GBF1,
IP6K2, DYNC1H1, NBL1, ZDHHC3, MTHFD1, NES, MYO10, URB2, NCAPG, WDR18, MT1F, H2BC21, SERPINH1, KLHL20, RPA2, ATP6V0D1, STON1, KIF18A, POLA2, C12orf43, PFKP, EFR3A, C1orf54, NCAPD2, CENPA,
DOK5, HDAC7, FAM111A, TMCO6, UBN1, FAM13B, EIF2S3, TAF5, NEUROD6, TK1, MEG3, CAD, GALNT10, PHLDA1, FANCG, GINS1, SORD, LIG1, SFXN3, H2BC5, FIRRM, CCNA2, TTLL12, DNAJB2, FEN1
